FXN
Homo sapiens, CM4AI KOLF21J CRISPRi Gene Perturbation Atlas, Harmonizome

Up-regulated genes (394):
SLC47A1, TNFRSF13C, GPX2, STN1, AQP10, CA2, ZNF556, CNN1, GPSM1, SHROOM1, FAM216A, ZNF821, PELO, SEMA6D, BTNL8, SFXN3, POMC, S1PR5, ZNF622, CEP68, CRY2, PCDHB16, CCKBR, ENTPD2, GPD1L,
ZFAT, RTL4, RAB33A, ZNF174, PLPPR2, ZSCAN22, ZNF488, ADRB2, TMC1, PRDX6, MRS2, MX2, PKD1L3, PGRMC1, DNAH6, LTBP3, IL4R, SLC22A4, ABLIM2, PI4K2A, NCF2, CLEC19A, LCP1, LZTR1, TGFB2,
MYMX, GNAS, PIGQ, ZNF845, H3C8, DUSP29, IL13RA1, CAMK1D, TTC8, GRIK1, NETO2, C19orf47, C1orf116, PRSS23, BTLA, PCED1A, FREM3, C2CD4D, WDR45, C3orf18, CACNB3, ZCCHC9, ANKMY1, COL11A2, PABIR3,
LANCL3, OTUD3, GGT6, STARD5, SULT1C4, SSTR2, SLC1A4, VAMP5, MESP1, ARFGAP2, COL1A2, ZNF341, REM2, TRIM21, NUTM2E, SCUBE3, TAFA1, NME6, LOC112694756, KLF5, L3HYPDH, NCAN, ZNF165, NDUFA10, ACOT6,
KCNK13, LY6G5B, SLC14A1, FAM13C, LXN, HIPK4, SNED1, COQ6, GP1BA, CCDC106, ZC3H11A, AKAP14, MFSD12, CLDN20, MXRA5, SPN, JUN, DPYD, KCNJ13, SDCBP2, IREB2, CARD14, PACRG, PAOX, ABHD5,
MFSD8, NUTM2G, ADCY7, MCTP2, NDFIP1, TRPV1, TUBA8, H2AC21, SPHKAP, FGF18, ZDHHC24, TNFSF4, ADAM33, FZD8, DNAJC21, OTOG, LMNTD2, PITPNM2, CHCHD1, INKA2, CRTAC1, KIRREL3, EFNB1, SPTLC3, ABHD12B,
AARD, FAM241A, SLC9A9, SMPDL3A, CCDC181, SEMA4A, KLHL26, C17orf67, COLEC10, RGN, IDNK, SUMO2, YJEFN3, ADAMTS9, ASPH, SERTAD1, CDK20, FOXP4, ORAI3, SMARCD3, SERTM1, AKAP3, IL6R, AHNAK, DRD3,
SHISA2, HTR1D, TTC29, SGIP1, PIGW, ARHGAP40, PCDHA9, PLCG2, NRBP2, TRIM73, SDHB, ZHX1, APBB1, TMEM143, EIF1AD, TSBP1, FOXL2NB, ADGRB2, NKAIN4, CSTF1, BAALC, ECSCR, PEX11A, CCDC63, RRM1,
JAK3, COMMD8, COA1, DACH2, WNT8B, ZEB1, ENPP2, RHBDL1, ATP5MC2, ENOPH1, ST8SIA1, GAS2, ARMH4, MAT2A, RASL11A, TAC1, SCARA3, NTF4, LAMB2, BTG2, STYK1, GPR139, TMEM235, PEX11G, CYSLTR1,
MTERF1, VCF1, RABL2A, VAMP3, KLRB1, PDZK1, S100Z, CDX4, SPATA21, HELLS, FLRT3, ST3GAL4, MIGA2, LRRK2, GNG11, APOBEC3D, DGKH, ADGRD1, CHST2, UGP2, UBE2T, CDC20, TNS1, MFSD6, ZNF502,
PLA2G15, TACR3, ZFPM2, SLC5A5, TNS2, DHX29, MICA, SPTBN4, PDZD7, CREG2, SETD7, EVC, GRM2, G0S2, DDIT4L, GOLGA6L10, ARMC3, ORAI2, TBC1D9B, C10orf143, ADTRP, ZNF626, COL6A3, SRCIN1, LRRC17,
TWNK, GEM, TPSB2, TMEM139, CILK1, TMOD2, DECR2, ADAP1, MINAR1, ODAD3, CYP7B1, LRRC27, NPB, SMIM41, PDGFRB, SERF1B, CIRBP, ADGRD2, ZNF688, CRYBG3, AKAP19, KDM3A, KIF21B, RPS6KA4, RIPPLY3,
DEF6, CHST4, CHST10, GNRH1, FAM53A, ANKRD34B, FER1L5, ELAVL3, SLC45A1, SPINK9, GPALPP1, NID2, BCDIN3D, SF3B1, A2M, CAMKV, MOV10, DCAF13, BEST2, CFAP161, QRICH2, DEFB131B, H2AC8, DSN1, CD163L1,
TEDC1, ALOX12, FLVCR2, TNRC6A, TWIST2, ABCG4, IQCC, FBXW5, SCNN1D, OXER1, OGDHL, ARMC6, IFIT5, CBR1, FGF20, FUCA1, H3C13, FNDC5, B3GAT1, NME3, TMC6, PODNL1, HLA-F, INPP1, RBP5,
YIPF7, TUT7, NEXMIF, KCNAB3, C4orf33, PTPN13, RARB, BCO1, CARS1, ACOX2, MGARP, DUSP15, VASH1, F10, VILL, AMOT, MAPK15, MAF, ZNF573, RRH, SSTR1, LARGE2, ZMPSTE24, PNCK, VPS37D,
DHODH, AJM1, CSNK1G3, FBRS, ANKRD31, CDK3, KRT7, DOC2A, LCAT, ATL1, ANO3, TMEM35A, NEU3, L1CAM, NNT, HSD17B8, ISOC2, MSC, SOAT1
